Organism: Homo sapiens
Source: Enrichr library LINCS L1000 Chem Pert Consensus Sigs
Set type: genes differentially expressed after treatment with a drug or compound
Resource: https://maayanlab.cloud/sigcom-lincs/#/Download

Up-regulated or higher (248):
CD44, ALCAM, ADO, GPX2, PBX3, NAGK, GPNMB, INPP4B, PEG10, RAB29, CLDN10, SERF2, ECM1, CYP1B1, MYH10, PPFIBP2, GM2A, MAP1LC3B, CXCL1, PLD3, ASNS, CARMIL1, NEU1, SLC38A1, HMGCS1,
KCNJ16, ALOX5, FADS1, ZHX2, L1CAM, MYOF, IDI1, DHCR24, TMEM243, CD52, CEBPB, GNS, SDC1, DPYSL2, ZC2HC1A, LITAF, BTG1, CLGN, SLC7A8, CD27, VNN1, CAPG, CTBP2, NAV2, FCER1A,
GSPT2, PTEN, TNFSF10, METRN, SVIL, BLNK, FTH1, CHP1, MITF, OSBPL9, RAB11FIP1, PCP4, QPRT, GATA2, NXN, SCPEP1, GPR137B, CFB, HEXB, TMEM97, MSMO1, CBX7, MMP7, LCN2, GPX3,
QPCT, DAP, LIPA, CHST15, SPINK2, RARRES1, CDKN1B, REG1A, OAT, INPP5F, CTSA, SRD5A1, PAK1, NSDHL, HMOX1, DEGS1, ZNF185, ARMCX1, GNAS, MUC4, LTB, ME1, IGF2BP3, FXYD5, CLDN1,
PTGES, ANXA4, CCNG2, ORAI3, TRIB2, ABCC3, AMIGO2, PIR, TRIB3, REG1B, INAVA, COBLL1, PLXNC1, GABRE, SQLE, YPEL5, AKR1C2, NRCAM, CUTA, LYN, TACSTD2, EXT1, TM9SF3, PLAC8, DDIT3,
TRAF5, ACTC1, TKT, RDH11, CSTA, BASP1, ALDH1A1, PBX1, DUOX2, IDH1, SAMD4A, TGM2, ACAT2, LIPG, ERP29, CTNND1, GRN, ABLIM1, CDH1, LSS, CTSK, SLC2A10, VAT1, TNFSF9, F5,
CD40, R3HDM2, POU2AF1, PLAAT3, RAP2A, GOLGA8A, SPINK1, RARRES2, NTS, GULP1, SPRR3, ISL1, CETN2, CTSD, CCNI, TRIOBP, TBC1D9, RPS4Y1, WDTC1, TMC5, SCD, TESC, EBP, ZNF91, ASXL2,
SORD, TBL1X, MLPH, HERPUD1, TM4SF4, TPCN1, SQSTM1, SLCO4C1, NBEA, EIF1AY, ST6GALNAC2, MPHOSPH8, MGST3, IRS2, SLC7A7, NPTX2, ENTPD1, CYP51A1, PAPSS2, MSLN, TRAPPC3, LPIN1, ALDOC, CREBL2, SLC15A2,
RBPMS, CD46, FDFT1, KDM5D, FOXE1, SC5D, E2F2, DHCR7, NPC2, GSTP1, NUDT4, FDPS, CSF2RB, IFT27, ASAH1, ZBTB18, KYNU, GDF15, PFKM, MVP, RSRP1, HNMT, CEACAM5, ACP5, NFE2L3,
MSMB, HMGCR, MPV17, EIF4B, ZFP36L1, PDZK1IP1, BACE2, MUC5B, OLFM4, TFAP2C, PLA2G7, INSIG1, PRKAR2B, OSBPL10, SNAP25, MARCKS, BPIFA1, S100A7, WASHC4, G6PD, PCMTD2, CHAC1, THBS2

Down-regulated or lower (249):
PADI2, CAV1, AKAP12, TRH, LOX, SIRT3, DLC1, UQCRC1, SUMO3, SELENOP, TYMS, SCG2, PCDH9, APOA1, CA2, ZNF226, NDRG1, ZIC1, MAGEA12, DIRAS3, TSPAN7, LRRFIP1, DBN1, CD34, SOSTDC1,
SCRG1, TGFBI, PTS, RBP1, LAP3, THBS4, BMI1, IGFBP5, MSX1, DNAJB2, PLCB1, ZBTB16, FAM107A, RPP40, CCN1, RBM34, MS4A12, TFF3, COBL, TGFBR3, ITM2A, CLEC2B, CKS2, KRT20, ECI2,
GPM6B, DDX21, ADAMTS5, PWP2, OXTR, RACGAP1, GNG11, MT1HL1, POSTN, MRPL12, CLPX, BAG2, MT1H, MT1F, ADM, TRPM4, COL6A3, MAGEA3, HMGCS2, CDC20, EGR3, ODC1, HIGD1A, LRRC17, GPX7,
ELL2, CCNB2, FGFR3, MED17, MT1G, F13A1, GOLIM4, CDKN3, FOSB, UBE2E3, SLC35F2, ENDOD1, EREG, ADIRF, FERMT2, STK17A, PCK1, F2RL1, IL17RB, LAMP5, SI, THBD, CA4, IQGAP2, MAGEA6,
ACAT1, CRYAB, GBE1, PRC1, XAF1, PCLAF, MT1X, SNRPB, SPP1, VAV3, CCL8, CGRRF1, NPY, LAMA3, UAP1, IFITM3, NOSIP, MMP9, RNASE1, PGAM1, GAS2L1, SLIRP, CRY1, GOLT1B, NRN1,
C1QB, SRGN, IKZF1, FOLR1, INTS13, FCGRT, CEP57, HOXC10, USP16, GALNT10, ME2, HBB, GADD45B, ADAMTS1, MFAP3L, PDGFD, NNMT, FH, TAGLN, ANKRD11, STIP1, CTSZ, TNFAIP6, SACS, BAD,
CD93, ABCG1, CTNNAL1, IL6R, TF, CLIC5, PMEPA1, CCT2, GNA11, PRAME, DPP8, SLC39A14, NRGN, SLC25A14, SLC26A2, CD14, LSM5, C1QA, BOP1, SMAGP, RHOC, JPT1, AGTR1, SCGB1D2, TP53I3,
CKB, HCLS1, SCGB2A2, SPARCL1, ELANE, LMNB1, CXCL14, PTX3, MAN2A1, FSCN1, USP7, ANPEP, RANBP1, PPARG, SATB2, DNMT3A, AQP1, MTMR2, PPP2R1B, FASTKD1, FABP4, FKBP14, FABP5, CLDN8, SMOX,
ABCA8, APOB, KRAS, KLF10, AGT, TMEM100, MT1M, SERPIND1, NUSAP1, RFWD3, TLR2, PLIN3, TARDBP, EMP1, ITGA6, KRT18, KLF9, TUBB4B, MAPK13, AZU1, MT3, CHD1L, SCGB2A1, ZSCAN18, MT1E,
DSP, TUBB6, SQOR, RCAN1, SLC16A1, CHORDC1, COL3A1, GRIA2, TSPYL5, CCND1, MPPED2, ANGPTL4, ACTN4, SPAG6, PXMP2, TXNDC9, PDZK1, GLG1, PCDH17, NCALD, FABP1, CADM1, PFKL, DSC2

Gene set: Cepharanthine
